# CPC012 PC3 6H-BRD-K61717269-10.0

Organism: Homo sapiens
Source: Enrichr library LINCS L1000 Chem Pert
Set type: genes differentially expressed after treatment with a drug or compound
Resource: https://clue.io/

Up-regulated or higher (38):
- ADH5 (alcohol dehydrogenase 5 (class III), chi polypeptide)
- ANO10 (anoctamin 10)
- KIR2DS5 (killer cell immunoglobulin like receptor, two Ig domains and short cytoplasmic tail 5)
- ASH1L (ASH1 like histone lysine methyltransferase)
- FLJ42627 (uncharacterized LOC645644)
- SNCA (synuclein alpha)
- UBE2C (ubiquitin conjugating enzyme E2 C)
- CAMTA1 (calmodulin binding transcription activator 1)
- TANK (TRAF family member associated NFKB activator)
- ZNF93 (zinc finger protein 93)
- COPZ2 (coat protein complex I subunit zeta 2)
- PAX4 (paired box 4)
- INPP5K (inositol polyphosphate-5-phosphatase K)
- APOE (apolipoprotein E)
- GTF2H3 (general transcription factor IIH subunit 3)
- ADCY2 (adenylate cyclase 2)
- ATXN7L1 (ataxin 7 like 1)
- ACO2 (aconitase 2)
- ASIC2 (acid sensing ion channel subunit 2)
- BIRC2 (baculoviral IAP repeat containing 2)
- ZNHIT1 (zinc finger HIT-type containing 1)
- GRN (granulin precursor)
- AKT1 (AKT serine/threonine kinase 1)
- GNL2 (G protein nucleolar 2)
- NABP1 (nucleic acid binding protein 1)
- CEP170 (centrosomal protein 170)
- ZRSR2 (zinc finger CCCH-type, RNA binding motif and serine/arginine rich 2)
- CEP57 (centrosomal protein 57)
- C1QB (complement C1q B chain)
- ZPBP (zona pellucida binding protein)
- JPT2 (Jupiter microtubule associated homolog 2)
- AASS (aminoadipate-semialdehyde synthase)
- NKAPD1 (NKAP domain containing 1)
- HEMK1 (HemK methyltransferase 1, mitochondrial release factors N(5)-glutamine)
- ASGR2 (asialoglycoprotein receptor 2)
- CCND2 (cyclin D2)
- AURKA (aurora kinase A)
- APEH (acylaminoacyl-peptide hydrolase)

Down-regulated or lower (15):
- CDK7 (cyclin dependent kinase 7)
- BAZ2A (bromodomain adjacent to zinc finger domain 2A)
- BAX (BCL2 associated X, apoptosis regulator)
- PVR (PVR cell adhesion molecule)
- DENR (density regulated re-initiation and release factor)
- TMEM106C (transmembrane protein 106C)
- LMX1B (LIM homeobox transcription factor 1 beta)
- MELK (maternal embryonic leucine zipper kinase)
- AOX1 (aldehyde oxidase 1)
- NTRK2 (neurotrophic receptor tyrosine kinase 2)
- ETF1 (eukaryotic translation termination factor 1)
- BIN3-IT1 (BIN3 intronic transcript 1)
- CHIC2 (cysteine rich hydrophobic domain 2)
- ZNF10 (zinc finger protein 10)
- PVALB (parvalbumin)
